Precise Cug Myotonic Dystrophy GSE127809 3
Mus musculus, Enrichr library RNAseq Automatic GEO Signatures Mouse

Study: GSE127809
Set type: genes differentially expressed between conditions of a GEO RNA-seq study

Up-regulated or higher (250):
2900026A02Rik, Aatk, Ablim3, Actc1, Adamts12, Adamts14, Adamts17, Adamts2, Adamts7, Adcy1, Adcyap1r1, Adgra2, Adgrl1, Adgrl2, Adnp, Afdn, Agrn, Ahdc1, Amigo3, Ano1, Ano8, Aplnr, Aqp4, Arhgap23, Arhgef17,
Arhgef7, Arid1a, Armc5, Asap3, Bahcc1, Bcl7a, Bcl9, Bcorl1, Bend3, Bicra, Bmp1, C1qtnf6, Cabin1, Cacna1c, Cacna1g, Cacna1h, Casz1, Cbl, Cbx6, Ccnd2, Cd109, Cd200, Cd276, Cd38, Cd93,
Cdh23, Chaf1a, Ckap4, Clstn1, Cnnm3, Col11a2, Col15a1, Col16a1, Col18a1, Col1a1, Col1a2, Col22a1, Col26a1, Col2a1, Col3a1, Col4a1, Col4a2, Col5a1, Col5a2, Col5a3, Col6a1, Col6a2, Col6a3, Crtc3, Cspg4,
Cul7, Cxxc5, Dchs1, Dgkz, Cit, Dnmt3a, Dop1b, Dyrk1b, Egfl7, Emilin1, Ets2, Fam171a2, Fam43a, Farp1, Fbn1, Fbn2, Fkbp10, Flrt1, Foxo6, Fryl, Frzb, Fscn1, Fzd8, Gm10146, Gm14388,
Gramd1b, Gucy1a1, Has3, Hdac7, Hectd4, Hip1, HIST1H2AP, Hmcn1, Hnrnpa0, Hspg2, Igdcc4, Igf2, Inha, Inppl1, Irf2bpl, Itga6, Itm2a, Jag2, Kcnk3, Kcnn2, Kctd17, Kdm6b, Kmt2b, Kmt2d, Lama5, Lamb1,
Lamc1, Lmnb1, Loxl2, Ltbp3, Man1c1, Map3k1, Map3k11, Marcks, Mdga1, Megf8, Mki67, Mmp15, Mpz, Mrtfa, Mtcl2, Nav1, Nav2, Nfatc2, Nfic, Nid2, Nisch, Nlgn2, Nos3, Notch1, Notch3,
Nova2, Pald1, Papln, Parp10, Pbx1, Pcdh1, Pcdh19, Pck2, Pcnx3, Pde4a, Pde5a, Pdzd2, Pear1, Piezo1, Pik3c2b, Pitpnm2, Plagl1, Plekhh3, Plxnb2, Plxnd1, Ppp1r9b, Prex1, Prr12, Prrc2b, Prrg3,
Ptpn14, Ptprs, Pxdn, Rabep2, Rara, Rasip1, Rcor1, Rnf213, Rnpepl1, Rtl1, Sbk1, Scarb1, Scarf1, Scarf2, Scd2, Scube2, Sdc3, Sec14l5, Sema4c, Sema6a, Sema6b, Sema6c, Sema6d, Septin9, Serinc5,
Setd1b, Sez6l2, Sh2b3, Sh3pxd2a, Shank3, Slc30a1, Smurf1, Sox4, Sparc, Stab1, Stard9, Stk10, Sypl2, Syt15, Szt2, Tanc2, Taok2, Tbc1d2b, Tbkbp1, Tbx2, Tcf3, Tcirg1, Tet1, Tet3, Thra,
Tie1, Tmem131, Tnfrsf1a, Tnk2, Tnrc18, Tpcn1, Trim8, Trrap, Tshz1, Ttyh2, Ttyh3, Unc5b, Vasp, Vipr1, Wasf2, Wdr6, Zcchc14, Zfhx3, Zfp319, Zfp423, Zfpm1, Zfta, Zmat3, Zmynd8

Down-regulated or lower (250):
Gnpda1, Nexn, Htatsf1, Rpsa, Ttc1, Rpl9, Ikzf5, Ccpg1, Gstm1, Kiz, Ssb, Apex1, Srxn1, Dnaja1, Rcan1, Rps3a1, Rpl35rt, Ifrd1, Ktn1, Gpatch4, Otud6b, Dnajc8, Rrp15, Gm15500, Eif3a,
Rpl4, Ercc6l2, 9330159F19Rik, Csrnp1, Gm15387, Btf3, Thap12, Gm15459, Rpl30-ps9, Gm15426, Hsp90aa1, Pdcl3, Rpl31, Bclaf1, Tax1bp1, Gm4459, C1qc, Rpl7a, Tubb4b, Bach1, Rab30, Ppp1r14bl, Snrpn, Abra, Mmachc,
Skil, Acat1, Cebpz, Mbnl2, B3galt1, Asb15, Nfil3, Abca8b, Ppp1r15a, Zfp638, Crip1, Gpr157, Las1l, Rps25, Fibin, Psmd7, Fam120b, Atf4, Gm10638, AI607873, Txlnb, H2-T10, Ddx24, Lpin1, Nars1,
Paip2b, Rpl8, Mlip, Zbtb16, Nol7, Rarres2, Gm21596, Rpl6, Pin4, Gm28661, Dnttip2, Cd24a, Rock2, Cast, Upf2, mt-Nd4l, Nupr1, mt-Nd5, Gm28437, Zfp97, Arhgdib, Tsr1, Ntmt2, Ccl11, Rps23,
Ik, Gpbp1, Lrrc52, Rpl10-ps3, Zpr1, Flcn, Hsph1, Rai14, Ltv1, Dtnbp1, H2ac19, Usp16, Syf2, Amy1, 4930453N24Rik, Pde4d, Kif21a, Setd3, Abcb4, Cops3, Csde1, Rps24, Drc8, Gm28438, Ccl9,
Sqor, Alpk2, mt-Nd4, Kbtbd8, Rpl21, Rplp0, Nqo1, Gfpt2, Retnla, Rbp7, Eif1, Ddx1, Snapin, Rpl36a, Nsrp1, Tnnc2, Nol8, Ifi205, Sorbs3, Selenok, Golga5, Eya1, Mss51, Eif2s2, Cct7,
BC003331, Nucleolin, Gm4202, Cd163, Txnrd1, Sik1, Pde7a, Asb11, Mt2, Rpl23a, Pnrc1, Bnip3, Rps6, Rnaset2b, Acyp2, Rpl19, Dnajc2, Fam50a, Srfbp1, Tmem140, Ly6c1, Impact, Dbi, C1qb, Rps12-ps3,
Gps2, Nampt, Cwc15, Tmf1, mt-Nd6, Ppig, Trdn, Zc3h15, Ftl1, Rwdd1, Gnl3, Snrpd3, Tpsab1, Ak6, Selenow, Srp54a, Mphosph10, Rpl24, Gm10275, mt-Atp8, Fam107a, Rpl17, Pcolce2, Rab7, Gm4631,
Apod, Gnl2, Trmt10c, Ercc5, Ubxn2a, Xkrx, Gm10705, Rpl36, Ly6a, Nrdc, Hspa8, Gm10709, Pdlim5, Top1, Tfb2m, Zfp51, Hnrnpc, Gtpbp4, Zfp180, Siah1a, Mrps15, Eif5b, Eif4a-ps4, Slc20a1, Ddx21,
Anapc5, Sars1, mt-Nd2, Chmp3, Myl6, Rpl15, Cdc123, Slu7, Dnajc21, Saa3, Myoc, Ccdc50, Hook1, Ccl6, Cfap68, Rpl38, Hspa9, Chmp2a, Optn, Npm1, Lyz2, Sdc4, Fbxo40, Mfap1b, Lrrc2
